Organism: Homo sapiens
Source: Enrichr library RummaGEO DrugPerturbations 2025
Set type: genes differentially expressed after treatment with a drug or compound
Resource: https://rummageo.com/

Up-regulated or higher (1169):
AACS, AAK1, AAMP, AAR2, ABCG1, ABI1, ABITRAM, ABL2, ABLIM3, ABRAXAS2, ACAP2, ACTR8, ADAM17, ADIPOR1, ADPRM, ADPRS, AFF4, AFTPH, AIFM2, AIRIM, AK9, AKAP10, AKAP17A, AKR1A1, AKR1B1,
AKR1B10, AKR1B15, AKR1C1, AKR1C8, AKT1S1, AKTIP, ALG2, ALKBH3, ALOX5AP, ALPK3, AMBRA1, AMMECR1L, ANKHD1, ANKRD10, ANKRD13C, ANKS6, ANXA5, AP1AR, AP3D1, AP3S2, AP5Z1, APBA3, APOL2, ARCN1, ARF4,
ARFGAP3, ARFGEF2, ARFIP2, ARHGAP10, ARHGAP12, ARHGAP26, ARHGEF10L, ARHGEF7, ARID3A, ARIH2, ARL14EP, ARL5B, ARL8B, ARMC9, ARMCX1, ARMCX3, ARRDC4, ARVCF, ASB2, ASB7, ASDURF, ASPHD2, ATF3, ATF4, ATG101,
ATG12, ATG13, ATG2A, ATG4B, ATP2B1, ATP6V0A2, ATP6V1B2, ATP6V1C1, ATP6V1E1, ATP6V1H, ATP9A, ATXN2L, AVL9, AZIN2, B3GNT5, BAG2, BAG6, BCAS2, BCDIN3D, BCL11B, BCL2L13, BCL6, BEND7, BEST1, BET1,
BHLHA15, BIRC3, BLZF1, BMAL1, BMP7, BNIP1, BNIP3L, BOD1, BRD2, BRD4, BRF2, BRIP1, BRPF3, BSDC1, BTAF1, BTN3A1, C12orf57, C16orf46, C19orf12, C1orf52, C1QTNF4, C21orf91, C22orf23, C5orf22, C8orf88,
CA5A, CAMSAP1, CAMTA2, CAPN7, CBLL1, CCDC12, CCDC154, CCDC174, CCDC6, CCDC93, CCNB1IP1, CCNDBP1, CCNL1, CCNO, CCNT2, CCNYL1, CCSER2, CDC26, CDC34, CDC37L1, CDH15, CDK12, CDK2AP2, CDK8, CDKL3,
CDR2, CDRT4, CEACAM19, CEBPG, CELF6, CEP170B, CFAP251, CFAP36, CFAP73, CGRRF1, CHKA, CHMP2B, CHRNE, CIAO2B, CIAO3, CLCN6, CLINT1, CLIP1, CLIP4, CLK3, CMC4, CNBP, CNNM4, CNST, COG1,
COLEC11, COPB2, COPE, COPS2, COX19, COX7A2L, CPLX1, CPNE1, CREB3L4, CRLS1, CRTC2, CRYBG2, CSNK1G1, CSNK2A2, CSNK2B, CTC1, CTNS, CUL3, CUL5, CUTC, CWC22, CYB561, CYLD, CYP2A7, CYSTM1,
DAPK3, DCAF10, DCAF12, DCAF13, DCP1A, DCUN1D2, DCUN1D3, DDIT3, DDX17, DDX49, DDX59, DEDD2, DENND4A, DERL1, DERL2, DERL3, DFFA, DGKE, DHDDS, DHTKD1, DHX32, DHX36, DIS3, DLL4, DMAP1,
DMXL1, DNAJA2, DNAJA3, DNAJB9, DNAJC1, DNAJC2, DNAJC24, DNAJC25, DNHD1, DNPEP, DPH2, DPH7, DPM1, DTX3, DUSP11, DUSP12, DUSP15, DUSP16, DUSP22, DUSP8, DXO, DYM, DYRK3, DYRK4, E2F6,
ECPAS, EDA2R, EDC3, EEF1AKMT4, EGFL7, EIF1, EIF1B, EIF2A, EIF3A, EIF3G, EIF3J, EIF3M, ELP2, ENDOV, ENTPD7, EOLA2, EPB41, ERFE, ERLEC1, ERN1, ERO1B, ESCO1, ETS2, EXOC6B, EXOSC1,
EXOSC6, FABP3, FAM13B, FAM174B, FAM220A, FAM221A, FAM24B, FAM32A, FAM91A1, FBRSL1, FBXL15, FBXL6, FBXO32, FBXO42, FEM1C, FGF13, FHIP1B, FICD, FKBP11, FKBP2, FLCN, FLII, FNBP4, FNDC3A, FNIP1,
FNTA, FOXJ3, FOXO3, FOXO3B, FTH1, FTL, FYRD1, GAB2, GABARAPL1, GADD45A, GAK, GAL3ST1, GALK2, GAN, GAPVD1, GAR1, GATAD1, GATAD2B, GBE1, GCC1, GCLC, GCLM, GCN1, GCNT4, GDAP2,
GDF15, GDI2, GDNF, GET4, GFPT1, GGA2, GGPS1, GHITM, GID4, GIGYF1, GIGYF2, GMCL1, GMPPA, GMPPB, GNA13, GNE, GNL3, GNPDA1, GOLGA1, GOLGA2, GOLGA4, GOLGA7, GOLGA8B, GOLPH3L, GOLT1B,
GON4L, GORAB, GORASP2, GOSR1, GOSR2, GPATCH3, GPBP1, GPBP1L1, GPR84, GSDME, GSR, GTF2F1, GTF2H1, GTPBP1, GTPBP2, H2AC19, H2AC6, H2BC12, H2BC15, H2BC4, HAO2, HDHD3, HEATR5A, HECA, HERPUD1,
HGS, HINFP, HINT3, HIP1R, HKDC1, HM13, HMBOX1, HOXD1, HPS4, HSCB, HSF1, HSF2, HSPA5, HSPA9, HSPB8, HSPBAP1, HYOU1, IBTK, ICOSLG, IDI2, IFRD1, IFT20, IKZF5, IL31RA, IL36B,
IL5, ILRUN, IMP4, INO80, INO80B, INPP5K, INTS10, INTS15, IP6K1, IQCB1, IRF2, IRS2, IST1, ITCH, ITM2C, JAK1, JMJD1C, JMJD4, JOSD1, JUND, KANSL3, KATNB1, KATNIP, KCNE4, KCNJ14,
KCTD14, KDELR2, KDM2A, KDM3A, KDM5C, KDM6B, KEAP1, KIAA0753, KIAA1671, KIAA1958, KIF16B, KIF21A, KIN, KITLG, KLC4, KLF11, KLHL21, KLHL24, KLHL26, KLHL28, KMT5B, KRIT1, KRT10, KTI12, LACC1,
LACTB, LAMTOR3, LARGE2, LARP1B, LARP6, LDAF1, LEKR1, LGALS8, LIAS, LIMD1, LIMS1, LIN37, LOC102724428, LONP1, LONRF1, LONRF2, LONRF3, LRRC1, LRRC42, LRRC47, LRRC49, LTAP1, LTN1, LTO1, LUC7L,
LURAP1L, LYRM4, LYST, LZTFL1, MACO1, MAF1, MAFF, MAFG, MANF, MAP1LC3B, MAP2K7, MAP7, MAPK6, MARCHF9, MARF1, MAU2, MAX, MBD1, MCPH1, MED10, MED26, MED28, MED8, METAP2, METTL1,
METTL22, METTL23, MEX3C, MFN1, MGA, MGAT4A, MIER3, MIS12, MIURF, MKLN1, MLXIP, MMUT, MOAP1, MOB3C, MOK, MON1A, MON1B, MON2, MORC3, MORF4L1, MPC2, MPHOSPH10, MRAS, MRPL37, MRPS2,
MRPS30, MSANTD4, MSTO1, MT1F, MT1H, MTDH, MTFR1, MTMR14, MTMR3, MXD1, MYBBP1A, MYC, MYCL, MYDGF, MYG1, MYNN, MYSM1, MYT1, NAA35, NAA60, NANS, NAPB, NAT9, NBAS, NBPF11,
NCF2, NCK1, NCK2, NCOA7, NDEL1, NDRG1, NDUFAF6, NDUFAF7, NECAB1, NECAP1, NELFE, NFAT5, NFIL3, NFKB2, NFKBIB, NFX1, NFXL1, NGDN, NGF, NGLY1, NIBAN1, NIFK, NKAPD1, NKIRAS1, NME6,
NMT1, NOB1, NOL8, NPAS2, NPDC1, NR1D1, NR1D2, NR1H2, NRBF2, NSD3, NSMAF, NSUN4, NT5C2, NUB1, NUS1, OARD1, ODR4, OGT, OPN3, ORMDL1, OSBP, OSBPL2, OSER1, OSGIN1, OSTC,
OTUD7B, OXNAD1, PACC1, PANX2, PARD3, PARL, PARP12, PARP6, PAX6, PBRM1, PCBP1, PCDH1, PCGF1, PCGF5, PCIF1, PCNP, PDPK1, PDXDC1, PEA15, PEF1, PELO, PEX16, PEX5, PFN2, PGBD5,
PGM3, PHF3, PI4K2A, PIGA, PIGL, PIK3C2A, PIK3C3, PIKFYVE, PIM3, PIP4P1, PIP5K1A, PISD, PJA1, PKN1, PLD6, PLEKHF1, PLEKHM1, PLEKHM2, PLPP5, PMM2, PMS1, PNLIPRP3, PNPLA8, POLR1B, POLR1D,
POLR1H, POLR2M, POLR3C, POLR3D, POLR3E, PPAN-P2RY11, PPARA, PPARG, PPIF, PPIL4, PPM1A, PPM1B, PPM1K, PPP1CB, PPP1R10, PPP1R15A, PPP4R3A, PPP4R3B, PRDM16, PRDM4, PREB, PRELID3B, PRICKLE3, PRKAB1, PRKAG2,
PRKCE, PRKRA, PSG11, PSMA3, PSMA5, PSMD13, PSMD3, PTBP2, PTCHD1, PTPDC1, PTPN23, PTPRR, PTRH2, PVR, PWWP2B, PXDC1, QRICH1, QRICH2, R3HCC1L, RAB18, RAB1A, RAB24, RAB33B, RAB3GAP2, RAB8B,
RABGGTB, RALA, RAPGEF1, RASSF1, RB1CC1, RBBP6, RBCK1, RBM19, RBM26, RBM27, RBM33, RBM39, RBM48, RBMXL1, RBP1, RBPMS2, RBSN, RCN1, RELA, RELB, RFNG, RHBDD3, RHEB, RHOQ, RIMOC1,
RINT1, RIOK3, RIPK2, RLIG1, RLIM, RMC1, RMND5A, RMND5B, RMP24, RMP64, RND3, RNF10, RNF11, RNF113A, RNF146, RNF185, RNF187, RNF214, RNF220, RNF25, RNF31, RNF44, RNF6, RNMT, RORA,
RPAIN, RPP14, RPS6KB1, RPS6KC1, RRAGC, RRAGD, RRAS2, RRP12, RSL24D1, RSPO3, RTN4, RTRAF, RUSF1, RWDD2A, RXRB, S100A7, SBF1, SBNO1, SCFD1, SCYL1, SDE2, SDF2L1, SDR39U1, SEC11C, SEC13,
SEC16A, SEC22B, SEC23B, SEC23IP, SEC24A, SEC24D, SEC61B, SEC61G, SEC63, SECISBP2, SELENOK, SELENOS, SEPHS2, SERP1, SERPINF2, SERTAD2, SESN2, SETD4, SETD5, SETD6, SETD7, SETDB2, SETX, SF1, SF3B5,
SFSWAP, SH3BGRL, SH3GLB1, SHISA4, SIAH2, SIKE1, SLAIN1, SLC12A8, SLC15A4, SLC17A5, SLC22A15, SLC22A31, SLC22A5, SLC25A33, SLC25A36, SLC25A38, SLC28A1, SLC31A1, SLC33A1, SLC35B3, SLC35C1, SLC35D2, SLC35F6, SLC38A1, SLC39A13,
SLC39A7, SLC3A2, SLC41A2, SLC45A4, SLC66A1, SLC67A2, SLC6A6, SLC7A11, SLC9A1, SLFN11, SLU7, SMAP1, SMCR8, SMG1, SMG5, SMIM26, SNAPC5, SND1, SNIP1, SNW1, SNX11, SNX13, SNX24, SOCS4, SOCS6,
SORBS1, SPART, SPATA2, SPATA24, SPATA4, SPCS2, SPDYE11, SPDYE8, SPIRE1, SPSB3, SPTY2D1, SQSTM1, SRMS, SRP19, SRP54, SRP68, SRP72, SRPRA, SRPRB, SRRM2, SRXN1, SS18L1, SSR2, STEAP4, STOX2,
STX16, STX3, STX5, SUPT7L, SUPV3L1, SWT1, SYF2, SYMPK, SYNE1, SYVN1, TAF1D, TAF4B, TALDO1, TAS1R2, TASOR2, TATDN1, TAX1BP1, TBC1D15, TBC1D17, TBC1D20, TBC1D22B, TBC1D23, TBCEL, TBK1, TBPL1,
TBX15, TBX21, TCEA1, TCEAL9, TDG, TDP2, TDRD10, TDRKH, TENT2, TESK1, TFB2M, TFE3, TFG, TGDS, TGIF1, THAP2, THAP5, THSD1, TICAM1, TIGD7, TIMM10B, TIMM17A, TIMM23B, TIMM9, TINF2,
TJP1, TKT, TLK1, TMED2, TMEM170A, TMEM186, TMEM198, TMEM208, TMEM217, TMEM243, TMEM258, TMEM39A, TMEM63B, TMF1, TMIE, TNFRSF10B, TNIP1, TNKS, TNPO1, TOGARAM1, TOLLIP, TOM1, TOM1L1, TP53RK, TPD52,
TPGS1, TPRA1, TPT1, TRABD, TRAF6, TRAPPC3, TRAPPC6B, TRIB3, TRIM11, TRIM16, TRIM25, TRIM35, TRIM39, TRIM44, TRIT1, TRMO, TRMT2A, TRMU, TRPC4AP, TSC22D2, TSLIG1, TSLP, TSNARE1, TSPYL2, TSTD2,
TTC1, TTC33, TTC4, TTLL7, TULP3, TUSC2, TVP23B, TVP23C-CDRT4, TWNK, TXLNG, TXNDC11, TXNL1, TXNL4B, TXNRD1, TYW5, UBA5, UBALD1, UBAP1, UBC, UBE2D3, UBE2E1, UBE2E2, UBE2H, UBE2J1, UBFD1,
UBIAD1, UBQLN4, UBXN1, UBXN4, UBXN6, UFM1, UIMC1, ULK1, UNC13B, UNC45B, UNC50, UNKL, UPF2, UQCC4, USO1, USP15, USP19, USP21, USP3, USP32, USP36, USP38, USP42, USP8, USPL1,
UTP25, VCF1, VCPKMT, VDAC2, VEZT, VPS37A, VPS37B, VPS37C, VPS53, VRK3, VSIG2, VTA1, WAC, WASHC2A, WASHC2C, WDR13, WDR26, WDR37, WDR43, WDR45, WDR73, WDR81, WDSUB1, WFS1, WHAMM,
WHR1, WIPF3, WIPI1, WNT9B, WRN, WSB1, WTAP, XBP1, XIAP, XPOT, YAE1, YIPF6, YJEFN3, YJU2, YJU2B, YME1L1, YOD1, YPEL5, YTHDF2, ZBTB21, ZBTB41, ZBTB43, ZBTB49, ZBTB7B, ZC3H10,
ZC3H11A, ZC3H12C, ZC3H15, ZCCHC17, ZCCHC3, ZCCHC7, ZDBF2, ZDHHC18, ZDHHC7, ZFAND2A, ZFAND3, ZFAND5, ZFC3H1, ZFP36, ZFP41, ZFPM1, ZFYVE26, ZHX1-C8orf76, ZKSCAN5, ZKSCAN8, ZMIZ2, ZMYM5, ZMYM6, ZNF133, ZNF140,
ZNF146, ZNF148, ZNF165, ZNF181, ZNF189, ZNF202, ZNF212, ZNF24, ZNF26, ZNF275, ZNF277, ZNF286A, ZNF3, ZNF302, ZNF317, ZNF319, ZNF329, ZNF354A, ZNF367, ZNF37A, ZNF384, ZNF394, ZNF398, ZNF410, ZNF420,
ZNF432, ZNF460, ZNF526, ZNF547, ZNF550, ZNF558, ZNF566, ZNF567, ZNF579, ZNF581, ZNF584, ZNF593, ZNF613, ZNF615, ZNF621, ZNF622, ZNF639, ZNF655, ZNF664, ZNF670, ZNF691, ZNF7, ZNF70, ZNF740, ZNF761,
ZNF770, ZNF79, ZNF791, ZNF8, ZNF805, ZNF830, ZNF84, ZNF841, ZNF844, ZNG1E, ZNHIT2, ZRANB1, ZRANB2, ZRSR2, ZSCAN20, ZSCAN22, ZSCAN32, ZSWIM8, ZZZ3

Down-regulated or lower (840):
AAMDC, ABI2, ABI3BP, ABRAXAS1, ACBD7, ACP2, ACTG1, ACTG2, ACTN4, ADAM10, ADAM9, ADAMTS15, ADAMTSL3, ADGRE5, ADGRG2, ADIRF, ADRB2, AEBP1, AGL, AGPAT1, AGPAT4, AHNAK, AKAP7, ALAD, ALG1,
ALG6, ALG8, ANAPC11, ANAPC15, ANGPT1, ANGPTL5, ANLN, ANPEP, ANTXR1, ANXA2, AOPEP, AP1S1, AP2M1, APLP2, APMAP, APP, ARHGAP1, ARHGAP11A, ARHGDIB, ARHGEF26, ARHGEF39, ARL6IP1, ARLN, ARPIN-AP3S2, ARSJ,
ARSK, ARSL, ASAH1, ASB9, ASF1B, ASPM, ATP1B1, ATP5F1B, ATP5IF1, ATP5PO, ATP6AP2, ATP7A, ATP8B3, ATRN, AURKA, AURKB, AXIN2, B2M, B3GALNT1, B3GALT2, B3GAT3, B3GLCT, B4GAT1, BACC1, BACE1,
BCAP31, BCL2L14, BCOR, BDKRB1, BIRC5, BLOC1S1, BMPR2, BNC2, BPNT1, BRIP1, BSG, BUB1, C1GALT1C1L, C1orf21, C1QTNF6, C21orf58, C2CD5, C5orf15, C6orf89, CA2, CA5B, CABIN1, CACNA1A, CACNG2, CALHM2,
CALM3, CALU, CAPN5, CAPNS1, CAPZB, CARHSP1, CAV1, CAV2, CAVIN1, CAVIN2, CBX5, CC2D2A, CCDC110, CCDC121, CCDC28B, CCDC34, CCDC77, CCDC85A, CCDC88A, CCDC89, CCL7, CCN3, CCN4, CCN6, CCNA2,
CCNB1, CCNB2, CCNF, CCR7, CD109, CD151, CD164, CD24, CD302, CD320, CD44, CD46, CD59, CD63, CD68, CD81, CD82, CD99, CD99L2, CDC20, CDC25C, CDC50A, CDCA3, CDCA7L, CDCA8,
CDH11, CDK1, CDK2AP1, CDK5, CDKN2C, CDKN3, CEMIP2, CENPE, CENPF, CENPM, CENPP, CENPU, CENPW, CERS2, CHID1, CHODL, CHST3, CHST4, CHSY1, CKAP2, CLN5, CLSTN1, CMTM6, CNPY2, CNPY4,
CNTNAP1, CNTRL, COG4, COL12A1, COL21A1, COL6A1, COL6A3, COLGALT1, COMMD10, COMMD4, COPS6, COQ2, COTL1, COX20, COX6C, COX8A, CPNE3, CPQ, CREBL2, CRIP2, CRISPLD2, CROT, CRYL1, CSRNP3, CTNND1,
CTSA, CTSB, CUL4B, CYB561A3, CYB5A, CYB5R3, CYP2S1, DAG1, DBI, DCLK1, DCTN3, DCXR, DECR1, DEF6, DENND2B, DEPDC1B, DEPDC4, DEPDC7, DGCR6L, DHDDS, DHFR, DHFR2, DHX34, DIXDC1, DLGAP5,
DLX4, DMBT1, DNAI3, DNM3, DPP3, DPT, DPY19L1, DPY19L4, DPYSL2, DPYSL3, DYNLL1, DYNLRB1, DYNLT5, DZIP3, ECM1, EEF1AKMT1, ELOB, ELOVL3, EMC1, EMP1, EMP2, ENDOD1, ENG, ENTPD5, EPAS1,
EPB41L2, EPHA3, ERG28, ERGIC1, ERGIC3, ERLIN1, ERMP1, ESYT1, ETFB, EVA1A, EXT2, FAABTP, FAM168A, FAM20C, FAM234A, FAM25G, FANCD2, FANCL, FASN, FAT1, FBLN5, FBN1, FCHSD2, FGFBP1, FITM2,
FKTN, FLOT2, FLVCR2, FNDC10, FOXM1, FRRS1, FSTL1, FUCA2, FUT8, FXYD5, FXYD6-FXYD2, FZD4, GABRB1, GADD45GIP1, GAL3ST4, GALNT1, GALNT11, GALNT15, GALNT2, GANAB, GAPDH, GBA1, GET1, GGCX, GGH,
GINS1, GLB1, GLIPR1, GLMP, GLYATL2, GM2A, GNB3, GNG2, GNS, GOLM1, GPAA1, GPC6, GPM6B, GPR137C, GPSM3, GRAPL, GRN, GSTK1, GTSE1, GUSB, H1-5, H2AZ2, H3-3B, H3C13, H4C15,
HACD2, HADH, HAS2, HCAR1, HCFC2, HDAC1, HEMK2, HEXB, HFE, HGSNAT, HID1, HLA-DPA1, HLF, HLTF, HMCN1, HMGB2, HMGB3, HMGN2, HMGN3, HMGN5, HOXA10, HOXB6, HOXB7, HOXC10, HOXC11,
HOXC8, HOXC9, HPSE, HS2ST1, HS3ST1, HTATSF1, HTRA1, HYAL2, HYLS1, ID1, ID3, IFNAR2, IGFBP3, IGFBP4, IL11RA, IL21R, INCENP, IQCC, IQGAP3, IRS1, ISLR, ITFG1, ITGA5, ITGAV, ITGB1,
ITM2A, ITM2C, ITPR1, JAG1, JAM3, JCAD, JKAMP, JPT1, KAT2B, KCTD4, KIAA1755, KIF11, KIF14, KIF15, KIF18B, KIF20A, KIF23, KIF2C, KIF3C, KIFC1, KIRREL1, KLHL5, KRT13, KRT81, KYAT1,
LAMA4, LAMB1, LAMB3, LAMC2, LAMP2, LAPTM4B, LDHA, LDLR, LEPROT, LGALS1, LGMN, LIX1L, LMBRD1, LMNA, LMNB1, LMO4, LMO7, LNPEP, LNPK, LOC112694756, LOXL2, LPCAT3, LPCAT4, LRP11, LRRC15,
LSP1, LTBP3, LXN, LY6E, MAGED4, MALL, MAN1B1, MAN2B2, MANEA, MATN2, MAZ, MBNL1, MBTPS2, MCMDC2, MCU, MDFIC, MECR, MED14, MELTF, MFSD11, MGP, MKI67, MLLT3, MLPH, MN1,
MNS1, MOSPD3, MPPE1, MRC2, MRE11, MRPL40, MTLN, MTMR11, MVP, MXRA7, MXRA8, MYBL1, MYL6, MYORG, MYZAP, NAA38, NAAA, NAALADL2, NAGA, NAP1L3, NAPEPLD, NAV1, NCAPD2, NCEH1, NCOR2,
NCSTN, NDC80, NDN, NDUFA13, NDUFA7, NDUFB1, NDUFB10, NDUFB2, NDUFB8, NDUFC1, NDUFC2, NEGR1, NEK2, NEU3, NEURL1B, NFIA, NFIX, NIPAL2, NME4, NOL6, NPRL3, NPTN, NRGN, NRM, NSF,
NT5DC1, NT5E, NTHL1, NUCKS1, NUDT1, NUDT16L1, NUDT6, NUSAP1, OAZ2, OIP5, OSMR, P3H3, P4HA1, P4HA2, PAFAH1B3, PALMD, PARP4, PARPBP, PAX1, PBK, PBX1, PCDH18, PCDHB2, PCDHB5, PCDHGA11,
PCDHGA2, PCDHGA5, PCDHGA6, PCDHGB3, PCDHGB5, PCDHGB6, PCDHGC3, PCDHGC4, PCOLCE, PCOLCE2, PCSK1, PCSK7, PCYOX1, PCYOX1L, PDE3A, PDE4B, PDGFRA, PDGFRB, PDZD11, PDZD7, PEX11B, PFKFB4, PHF19, PHGDH, PHLDB1,
PIF1, PIGB, PIGF, PIGG, PIGK, PIGM, PIGN, PIGO, PIGS, PIGT, PIGU, PIGX, PIM2, PIP5KL1, PKM, PKNOX1, PLA2G15, PLBD1, PLCB1, PLCE1, PLD2, PLIN3, PLK1, PLOD1, PLOD3,
PLPP3, PMEPA1, PNKD, POC1A, POFUT1, POGLUT1, POGLUT2, POGLUT3, POLDIP3, POLH, POLK, POLR2A, POLR2L, PON2, POTEF, PPP1R7, PPT1, PRADC1, PRC1, PRCP, PRDM8, PRDX2, PRKAR1A, PRKCSH, PRKDC,
PRMT7, PRNP, PROS1, PRR11, PRSS23, PRTFDC1, PSD4, PSIP1, PSRC1, PTGER2, PTGFR, PTK7, PTPN14, PTTG1, PXMP2, PXMP4, R3HDM1, RAB7B, RAC2, RACGAP1, RAET1E, RAET1G, RASD2, RBFOX2, RBMX,
RCBTB2, RDH11, RDX, RETSAT, REXO5, RFXANK, RHBDD1, RHOA, RHOJ, RIBC2, RIPK4, RMI1, RNASEH2C, RNF103-CHMP3, RNF128, RNF145, ROGDI, RPN2, RPS10-NUDT3, S100A10, S100A13, S100A3, S100A4, S100A6, SAMD1,
SCAMP1, SCARB2, SCGB1D1, SCN1B, SDC1, SDC4, SDHA, SELENON, SELENOW, SEMA3A, SEMA3C, SEMA4F, SEPTIN6, SERINC1, SERINC3, SERPINB6, SETBP1, SFT2D2, SGCB, SH3BGRL, SH3D19, SHMT1, SHROOM2, SHROOM3, SIAE,
SIRPA, SIX2, SKA2, SKI, SLAMF9, SLC12A2, SLC25A1, SLC25A11, SLC25A3, SLC25A30, SLC26A2, SLC35A5, SLC35B2, SLC35D1, SLC37A4, SLC39A1, SLC39A10, SLC41A3, SLC44A1, SLC4A8, SLC9A7, SLC9A9, SLC9B2, SMAD3, SMAD6,
SMAD9, SMAP2, SMARCD2, SMIM10, SMOC1, SMPD1, SNCG, SNRNP25, SNTB2, SNX14, SOAT1, SOAT2, SOCS3, SOCS5, SP8, SPAG5, SPARC, SPC24, SPNS1, SPTAN1, SPTLC1, SPTLC3, SSBP3, SSX2IP, STAG3,
STEAP3, STK17B, STK26, STK38, STMN1, STOM, STOML1, STT3A, STX8, SUCLG1, SUCLG2, SUMF2, SUN1, SUN2, SUSD5, SYCE2, SYCP2, SYNPO, SYPL1, TAGLN2, TAS1R1, TBC1D8, TBCB, TCAF1, TCF7L2,
TCTA, TEAD1, TECR, TFF3, TGFB3, TGM2, TGOLN2, THY1, TIA1, TIMP2, TK1, TM4SF4, TM9SF2, TMED10, TMEM106C, TMEM107, TMEM109, TMEM123, TMEM131L, TMEM141, TMEM14A, TMEM154, TMEM175, TMEM179B, TMEM209,
TMEM237, TMEM273, TMEM39B, TMEM43, TMEM44, TMSB4X, TMX1, TMX3, TNFRSF11B, TNFRSF19, TNRC18, TNS1, TNS2, TOP2A, TPGS2, TPI1, TPX2, TRAM1L1, TRAM2, TRAPPC1, TRERF1, TRIB2, TRIM59, TRNAU1AP, TROAP,
TSLIG3B, TSPAN4, TSPAN6, TTK, TTLL10, TUBG2, TXNDC16, TXNDC17, UACA, UBE2C, UBTF, UGGT2, UGP2, UQCRQ, UTRN, UXS1, VAMP1, VCAN, VCF2, VCL, VKORC1, VPS52, VSTM4, WASHC3, WDR54,
WLS, WNT5A, XRCC1, ZC2HC1A, ZDHHC12, ZDHHC15, ZDHHC20, ZMPSTE24, ZNF30, ZNF43, ZNF488, ZNF503, ZNF608, ZNF69, ZNF883

Gene set: GSE151090 2 V 1 VERTEPORFIN HUMAN
Study: GSE151090
